Organism: Homo sapiens
Source: Harmonizome dataset CMAP Signatures of Differentially Expressed Genes for Small Molecules
Set type: small molecule perturbation
Association: gene-small molecule associations by differential expression of gene following small molecule perturbation
Measurement: gene expression by microarray

Increased expression (100):
- PPP4R4 (protein phosphatase 4 regulatory subunit 4)
- ACSF2 (acyl-CoA synthetase family member 2)
- SMPD2 (sphingomyelin phosphodiesterase 2)
- KCNAB2 (potassium voltage-gated channel subfamily A regulatory beta subunit 2)
- HBB (hemoglobin subunit beta)
- CBX8 (chromobox 8)
- KRT6B (keratin 6B)
- GABBR1 (gamma-aminobutyric acid type B receptor subunit 1)
- CHKB (choline kinase beta)
- LRP12 (LDL receptor related protein 12)
- N4BP2L2-IT2 (N4BPL2 intronic transcript 2)
- ZNF79 (zinc finger protein 79)
- KDM7A (lysine demethylase 7A)
- DPY19L1P1 (DPY19L1 pseudogene 1)
- EML3 (EMAP like 3)
- SFI1 (SFI1 centrin binding protein)
- ZNF419 (zinc finger protein 419)
- TTC38 (tetratricopeptide repeat domain 38)
- ZNF286A (zinc finger protein 286A)
- EVA1B (eva-1 homolog B)
- CCL13 (C-C motif chemokine ligand 13)
- EPHA1 (EPH receptor A1)
- FLJ22184
- POU2F2 (POU class 2 homeobox 2)
- GJA9 (gap junction protein alpha 9)
- ZMIZ2 (zinc finger MIZ-type containing 2)
- DPP4 (dipeptidyl peptidase 4)
- PPIL2 (peptidylprolyl isomerase like 2)
- DYNC1LI2 (dynein cytoplasmic 1 light intermediate chain 2)
- LPCAT4 (lysophosphatidylcholine acyltransferase 4)
- CATSPERZ (catsper channel auxiliary subunit zeta)
- MEGF6 (multiple EGF like domains 6)
- ICOSLG (inducible T cell costimulator ligand)
- CFLAR (CASP8 and FADD like apoptosis regulator)
- EPB41L1 (erythrocyte membrane protein band 4.1 like 1)
- EPOR (erythropoietin receptor)
- CDX2 (caudal type homeobox 2)
- HSPA12A (heat shock protein family A (Hsp70) member 12A)
- BTRC (beta-transducin repeat containing E3 ubiquitin protein ligase)
- KDM8 (lysine demethylase 8 (putative))
- ZNF141 (zinc finger protein 141)
- THBS3 (thrombospondin 3)
- DNPEP (aspartyl aminopeptidase)
- INE1 (inactivation escape 1)
- ASAP3 (ArfGAP with SH3 domain, ankyrin repeat and PH domain 3)
- FAAH (fatty acid amide hydrolase)
- DNMT3A (DNA methyltransferase 3 alpha)
- ACBD4 (acyl-CoA binding domain containing 4)
- HPCAL4 (hippocalcin like 4)
- MAP2K7 (mitogen-activated protein kinase kinase 7)
- CC2D1A (coiled-coil and C2 domain containing 1A)
- DAPK2 (death associated protein kinase 2)
- NR2E3 (nuclear receptor subfamily 2 group E member 3)
- SERPINI2 (serpin family I member 2)
- TNFAIP3 (TNF alpha induced protein 3)
- S100A8 (S100 calcium binding protein A8)
- CYTH4 (cytohesin 4)
- RSU1 (Ras suppressor protein 1)
- STAC (SH3 and cysteine rich domain)
- NBL1 (NBL1, DAN family BMP antagonist)
- EPHB2 (EPH receptor B2)
- SHOX2 (SHOX homeobox 2)
- ACADS (acyl-CoA dehydrogenase short chain)
- SMAD6 (SMAD family member 6)
- SLC48A1 (solute carrier family 48 member 1)
- SEC31B (SEC31 homolog B, COPII component)
- AP2S1 (adaptor related protein complex 2 subunit sigma 1)
- GJB5 (gap junction protein beta 5)
- GPR153 (G protein-coupled receptor 153)
- ZNF646 (zinc finger protein 646)
- DPF1 (double PHD fingers 1)
- H1-5 (H1.5 linker histone, cluster member)
- ZFPL1 (zinc finger protein like 1)
- SLC52A1 (solute carrier family 52 member 1)
- ACACB (acetyl-CoA carboxylase beta)
- FASTKD2 (FASTK mitochondrial RNA regulator 2)
- ACTG2 (actin gamma 2, smooth muscle)
- HSF1 (heat shock transcription factor 1)
- HIP1 (huntingtin interacting protein 1)
- PTBP3 (polypyrimidine tract binding protein 3)
- C1QL1 (complement C1q like 1)
- ANKZF1 (ankyrin repeat and zinc finger peptidyl tRNA hydrolase 1)
- S100A7 (S100 calcium binding protein A7)
- BMP1 (bone morphogenetic protein 1)
- FBXL7 (F-box and leucine rich repeat protein 7)
- FBXW7 (F-box and WD repeat domain containing 7)
- FSCN1 (fascin actin-bundling protein 1)
- SYNGR1 (synaptogyrin 1)
- PRKG2 (protein kinase cGMP-dependent 2)
- TPSAB1 (tryptase alpha/beta 1)
- ITIH2 (inter-alpha-trypsin inhibitor heavy chain 2)
- IQCE (IQ motif containing E)
- PRMT2 (protein arginine methyltransferase 2)
- MDM2 (MDM2 proto-oncogene)
- KRT24 (keratin 24)
- FGD1 (FYVE, RhoGEF and PH domain containing 1)
- WDR62 (WD repeat domain 62)
- MRM1 (mitochondrial rRNA methyltransferase 1)
- GRB10 (growth factor receptor bound protein 10)
- STX2 (syntaxin 2)

Decreased expression (98):
ABHD3 ADORA2B AIDA ALDH18A1 ANKMY2 ARHGAP12 ATAD2B AUH BCL11B BET1 BRIP1 CA2 CASP8AP2 CBLL1 CDKN2AIP CEP97 COMMD10 CYB5R4 DNAAF2 DOCK1 DPY19L4 DSG2 DUS4L E2F8 ERN2
ETNK1 FAM13B FBXO22 FLT4 GATB GDE1 H2AC13 HSPA1L IL4R INSIG2 ITGA2 LAMTOR3 LRRC8D MAGEF1 MAP4K3 MAT2B MED17 MIR22HG MRPL39 MSH2 NAE1 NAT1 NEK4 NUDT6 NUP62CL
OR7E47P PANX1 PCMTD2 PDHX PDZD8 PHC1 PIBF1 POP1 PPIP5K2 PPM1E PRDX3 PRKAA1 PROCR PTER RAB8B RAB9A RAP1A RCBTB1 RHPN1-AS1 RIDA RNF170 RP2 RSBN1 RWDD3 SACS
SEC24B SELENOT SINHCAF SLC38A12 TAF1A TASP1 TDRD7 THAP1 TMEM230 TRAPPC11 TRMT13 UFSP2 YAF2 ZBTB10 ZFP69B ZFYVE16 ZNF107 ZNF184 ZNF302 ZNF552 ZNF571 ZNF652 ZNF665

Set: canavanine-4782
